PRDM15
Homo sapiens, Harmonizome dataset CM4AI KOLF21J CRISPRi Gene Perturbation Atlas

Set type: gene perturbation
Association: gene-gene perturbation associations by differential expression of gene A following perturbation of gene B
Measurement: gene expression by RNA-seq

Increased expression (243):
IGIP FLRT1 TIGD3 DRICH1 ARMC12 TMEM191C SPDYE2B WT1 ABCA9 CYP2J2 CACNG2 RSPH14 NRG2 CEBPA EPX OR2A42 EVPL ABI3 SPOCK2 MYL3 KCNK2 HSD3B7 C6orf58 NPM3 CD19
LILRB5 PTH2 PPBP DNASE1L2 APLN SLC25A45 OR10A3 SLC35G6 RASA4B RIMBP2 BTLA RUNDC3B SIRT7 GMNC NPIPA8 LRRC63 HBZ B3GNT6 TAS2R19 GRIN2B MYO1A GALR3 CLCN6 TCP11 MAGED4
KCNIP2 KCNMB1 MYCT1 TCAF2 MYOM3 SLC23A3 FBLN5 TRPV5 CA7 MS4A15 GLRA3 TMC2 WASL-DT FYB1 NECTIN1 GIPC3 HBG2 LDB3 ELOVL3 FMO3 FOXN4 LOC107986837 MYL10 DEPP1 LRTM3
TENT5C APP-DT CIMAP1D C19orf85 CCDC92B CALHM4 IHO1 CGB3 ERFE TAFA3 MATCAP2 ZNF441 LY6K CNTN6 SLC22A16 NDRG1 GPR75 HLF FAM90A26 CD5 FGF21 SLC5A7 SLC5A4 ZNF503 SLC22A14
CPNE5 CAPN11 CLDN22 TFEC ADGRG1 ZNF575 CACNA1S TMEM236 NR1I3 IRF4 OR1F1 PRB2 GIP AIPL1 TTC9B SIRPG CHRNA1 SPTBN5 PCDHGB1 ITGB2 APOB ALAS2 ERCC1 AMH LYZ
NGB CTSO DYTN CPZ CSDC2 CMTM5 CIDEA TMEM132D HAMP BAHCC1 HMGCS2 HCLS1 ADAM8 FOXE1 GOLGA6C WFDC6 CAMK2A CTAGE9 RSPH10B2 SHISA8 CERS3 RRH PCDH12 ZNF703 GTF2A1L
GFI1B ZMYND15 ZNF679 IL37 SYNE3 ALOX12B LIF C2CD2L NLRP13 IRX1 SLC36A2 SLIT2 CCDC170 SPDEF EBI3 FOXS1 NR1D1 IDH3G CFI TMEM132C ADAM12 AHSG DMTN AGRP LOXHD1
RUFY4 CAPSL GPR150 CARD9 SLC7A8 ADGRF5 DEFB134 TESK2 C10orf90 GPR146 ESPNL KCTD4 MMP13 FAM151A PTGDR CORO2A NPIPB2 C3orf70 HEXB RBL1 IRF7 MCC MAF1 TNNI3K CFAP144
IGSF5 RPSA MAN1A1 CDS1 NR4A2 RELB RIOK1 EXOSC5 ZNF697 TTC39B HMCN1 GTF2IRD1 STC2 PSMD14 SEPTIN10 SETD4 CALD1 ACBD3 FKRP TXLNA RRM2B NQO2 DMKN ADAMTS6 LMO3
XBP1 CDCA7L RPL35A YTHDC2 KLHL13 BFAR CAMTA2 HMGXB3 DEDD2 TRHDE YAF2 HPN PON2 PRELID3A GTF2H1 MTREX OSTC COL9A1

Decreased expression (114):
- ZNF473 (zinc finger protein 473)
- PTGES (prostaglandin E synthase)
- ZNF674 (zinc finger protein 674)
- HCN3 (hyperpolarization activated cyclic nucleotide gated potassium channel 3)
- CSK (C-terminal Src kinase)
- H2AC13 (H2A clustered histone 13)
- ELOA (elongin A)
- PCID2 (PCI domain containing 2)
- ARMCX5 (armadillo repeat containing X-linked 5)
- MCAT (malonyl-CoA-acyl carrier protein transacylase)
- F12 (coagulation factor XII)
- TNS1 (tensin 1)
- ALPK1 (alpha kinase 1)
- WDR5B (WD repeat domain 5B)
- KCNC1 (potassium voltage-gated channel subfamily C member 1)
- OMG (oligodendrocyte myelin glycoprotein)
- ABHD4 (abhydrolase domain containing 4, N-acyl phospholipase B)
- ARMCX4 (armadillo repeat containing X-linked 4)
- NHS (NHS actin remodeling regulator)
- SPN (sialophorin)
- RHOB (ras homolog family member B)
- MNMIP1 (manchette microtubule inner protein 1)
- LIMD2 (LIM domain containing 2)
- USP2 (ubiquitin specific peptidase 2)
- PLEKHD1 (pleckstrin homology and coiled-coil domain containing D1)
- CD74 (CD74 molecule)
- REEP6 (receptor accessory protein 6)
- ELAPOR1 (endosome-lysosome associated apoptosis and autophagy regulator 1)
- TICAM2 (TIR domain containing adaptor molecule 2)
- SP140 (SP140 nuclear body protein)
- WDR91 (WD repeat domain 91)
- AFP (alpha fetoprotein)
- HEATR6 (HEAT repeat containing 6)
- COL8A1 (collagen type VIII alpha 1 chain)
- UPK3B (uroplakin 3B)
- ATP8B4 (ATPase phospholipid transporting 8B4 (putative))
- STOML1 (stomatin like 1)
- TRIM34 (tripartite motif containing 34)
- DUSP9 (dual specificity phosphatase 9)
- FAM186A (family with sequence similarity 186 member A)
- C1QTNF4 (C1q and TNF related 4)
- BIK (BCL2 interacting killer)
- KLHL34 (kelch like family member 34)
- CFAP74 (cilia and flagella associated protein 74)
- SLC46A1 (solute carrier family 46 member 1)
- HGF (hepatocyte growth factor)
- GABRA1 (gamma-aminobutyric acid type A receptor subunit alpha1)
- SHC2 (SHC adaptor protein 2)
- CHL1 (cell adhesion molecule L1 like)
- CREG2 (cellular repressor of E1A stimulated genes 2)
- CNTD1 (cyclin N-terminal domain containing 1)
- LRRC19 (leucine rich repeat containing 19)
- COL17A1 (collagen type XVII alpha 1 chain)
- FBP2 (fructose-bisphosphatase 2)
- VSTM1 (V-set and transmembrane domain containing 1)
- RNFT1 (ring finger protein, transmembrane 1)
- LMOD3 (leiomodin 3)
- AZIN2 (antizyme inhibitor 2)
- PADI3 (peptidyl arginine deiminase 3)
- WNT5A (Wnt family member 5A)
- EYA4 (EYA transcriptional coactivator and phosphatase 4)
- ICAM4 (intercellular adhesion molecule 4 (Landsteiner-Wiener blood group))
- CFAP221 (cilia and flagella associated protein 221)
- VPS50 (VPS50 subunit of EARP/GARPII complex)
- EIF1B (eukaryotic translation initiation factor 1B)
- USP21 (ubiquitin specific peptidase 21)
- GNAZ (G protein subunit alpha z)
- P4HB (prolyl 4-hydroxylase subunit beta)
- KPNA6 (karyopherin subunit alpha 6)
- TMEM160 (transmembrane protein 160)
- COMMD10 (COMM domain containing 10)
- GPR108 (G protein-coupled receptor 108)
- MOB3A (MOB kinase activator 3A)
- LIAT1 (ligand of ATE1)
- CP (ceruloplasmin)
- MGST2 (microsomal glutathione S-transferase 2)
- MEIS3 (Meis homeobox 3)
- TMEM106A (transmembrane protein 106A)
- TMEM145 (transmembrane protein 145)
- MTERF1 (mitochondrial transcription termination factor 1)
- APBA1 (amyloid beta precursor protein binding family A member 1)
- SEPTIN4 (septin 4)
- THAP8 (THAP domain containing 8)
- ADGRG5 (adhesion G protein-coupled receptor G5)
- ZNF585A (zinc finger protein 585A)
- CRMP1 (collapsin response mediator protein 1)
- ATP8B3 (ATPase phospholipid transporting 8B3)
- GLA (galactosidase alpha)
- GON4L (gon-4 like)
- DPP10 (dipeptidyl peptidase like 10)
- USP11 (ubiquitin specific peptidase 11)
- MTM1 (myotubularin 1)
- SYNGAP1 (synaptic Ras GTPase activating protein 1)
- TNIP2 (TNFAIP3 interacting protein 2)
- CDC42EP5 (CDC42 effector protein 5)
- FCSK (fucose kinase)
- KANSL3 (KAT8 regulatory NSL complex subunit 3)
- NDUFB3 (NADH:ubiquinone oxidoreductase subunit B3)
- NUP188 (nucleoporin 188)
- SUCLG1 (succinate-CoA ligase GDP/ADP-forming subunit alpha)
- KIAA1328 (KIAA1328)
- COX16 (cytochrome c oxidase assembly factor COX16)
- UGT3A1 (UDP glycosyltransferase family 3 member A1)
- PPP2R5B (protein phosphatase 2 regulatory subunit B'beta)
- WDR88 (WD repeat domain 88)
- FAM47E (family with sequence similarity 47 member E)
- RPL39L (ribosomal protein L39 like)
- MRPL10 (mitochondrial ribosomal protein L10)
- FAM221A (family with sequence similarity 221 member A)
- PABPC5 (poly(A) binding protein cytoplasmic 5)
- HES6 (hes family bHLH transcription factor 6)
- RRP36 (ribosomal RNA processing 36)
- ATG2B (autophagy related 2B)
- TAF5 (TATA-box binding protein associated factor 5)
